Organism: Homo sapiens
Source: Enrichr library LINCS L1000 CRISPR KO Consensus Sigs
Set type: genes differentially expressed after knockdown, knockout, mutation or overexpression of the named gene
Resource: https://maayanlab.cloud/sigcom-lincs/#/Download

Up-regulated or higher (241):
ACOT9, ADCY1, ADK, AFP, AGR2, AKAP7, APOBEC3B, APRT, AREG, ARF4, ARHGAP15, ARL6IP5, ARMCX3, ARMCX6, ARPC2, ARPC3, ATOX1, ATP5F1E, ATP5MG, ATP6V0B, ATP6V1F, ATP6V1G1, BCAS3, CADM1, CCDC88A,
CCK, CCL19, CCL5, CCNB1IP1, CCNG1, CCNI, CCR7, CD3D, CD7, CD79A, CD9, CDKN3, CEACAM6, CEBPZ, CEMIP, CIAO3, CLIC1, CLIC3, CNIH1, CNIH4, CNPY3, COCH, COL2A1, COMMD8, COX6B1,
COX7A2, COX7A2L, CRIPT, CRK, CST3, CTSD, CXCL13, CYP1A1, DCK, DDIT3, DEK, DHRS2, DNAJC12, EIF3F, EIF3H, ESR1, EVI2A, EXOSC4, FAM162A, FAM216A, FASTKD1, FOXA2, FOXD1, FUCA1, G3BP2,
GALNT14, GALNT3, GAPDH, GCHFR, GEM, GEMIN6, GLB1, GNAO1, GNAS, GPN3, GPRC5A, GRWD1, HACD1, HDDC2, HIRA, HSPA1A, ID1, ID3, IKBKE, IL1RAP, IL7R, ITGAV, ITK, KCNJ16, KLRB1,
KRT18, KRT19, KYNU, L1CAM, LCMT1, LCN2, LEF1, LGALS2, LIMD2, LIMS1, LRRC15, LYL1, LYRM4, MAGEA1, MAGEA10, MAGEA12, MAL, MAP3K7CL, METTL5, MGAT2, MIF, MLF1, MMP11, MMP7, MMP9,
MPG, MREG, MRPL17, MRPL23, MRPL40, MRPL57, MRPS16, MS4A1, MYL12B, MZT2A, NDUFB1, NDUFB5, NEU1, NFU1, NKX2-1, NMU, NPY, NR0B1, NSG2, NSL1, NUDT11, NVL, ODC1, OSBPL8, OXLD1,
PARL, PAX5, PCP4, PDE3B, PDGFC, PECR, PEG10, PFDN4, PITPNC1, PITX1, PLEKHB2, PLLP, PMEPA1, POLE3, POLG2, POLR2I, POMZP3, PPA1, PRDX4, PRKAR2B, PRKCZ, PRKD3, PRPF4, PRSS8, PSMG2,
PTTG1, PUS3, QPCT, RABIF, RBM3, RIPOR2, RNF6, RPA3, RPL14, RPL15, RPL26L1, RPL35A, RPL36, RPS25, RPS26, RPS6KA3, RWDD1, S100A10, SCML1, SDHD, SEC11A, SERPINA3, SFTPD, SLC1A1, SLC35A3,
SMYD3, SNRPG, SORL1, SPIB, SRCAP, SRPRB, SSR4, STK39, SUPT3H, SYNGR3, TBL2, TCL1A, TENT5A, TFF1, TFPI2, TIMM22, TIMM8B, TMED3, TMEM106B, TMEM14B, TMEM243, TNFRSF11B, TNFRSF12A, TNFSF4, TNIP1,
TPTE, TRAPPC4, TSPAN13, TXNDC9, TZMP1, UBL3, UFD1, UNC119B, UQCR11, UQCRH, UXT, VAMP8, WASHC3, ZBED8, ZNF652, ZNHIT3

Down-regulated or lower (247):
MDFIC FCGR2C WLS C1S SRSF1 RARRES1 NAV2 TYRP1 ENPP4 APOL1 NR2F1 VDAC1 ACTC1 EIF5A BOP1 PSAT1 BNC2 TMEM45A CHST15 IMPA2 FHOD3 PLTP NASP CSRP2 S100A12
CXCL6 LYVE1 IFI16 STIP1 BHMT2 AK4 KLK8 KLK7 FCGRT PTEN PRKDC MXI1 PPL CARMIL1 LTF ALDOB A2M ARL4A DAPK1 FBN1 GPRC5B PIR PRUNE2 TRAPPC3 FSTL1
SEC14L1 PDE4B EPHX2 DPP4 WWTR1 EGR3 CD36 NFATC3 TMEM176A MX1 SETBP1 PLIN2 XPO7 ARG1 JAG2 TMEM176B DAAM2 LAPTM5 SLF2 COL4A5 FBLN5 PALMD GPAA1 CELSR1 CDH5
KRT1 DAB2 AHNAK2 BBOX1 CHI3L1 WDFY3 HEATR1 TPM2 PTPRN2 PLPP3 KAZN ADGRL2 PDE2A DYNC1H1 SEMA3F ABLIM3 PLXNC1 MMP12 AQP3 CD209 CCN2 DSC1 GATM P4HB HPGD
CFH ANPEP PLEK ANOS1 COL1A2 CDC42EP4 PUF60 TACSTD2 SPTBN1 CAPN3 CD93 AZGP1 SCRIB FADS2 CP COXFA4L2 TCF7L2 BAG3 CXCL14 PLA2G2A CUL4A TUBB2A CASP10 SERPINE2 AQP1
NFIB SPON2 RASIP1 CEACAM1 CFHR2 TPBG FBXL7 CFI MCAM ID4 DCN ADH1B EPB41L3 CH25H ABLIM1 SCGB1D2 CCL4 FAR2 NES SLC4A4 SORBS1 TNS1 MXRA5 DNAJA3 GPM6B
KCNJ2 IL1R1 CYP2C18 SASH1 FCGR3B GAS1 HSD11B1 COL3A1 PFKFB3 GJA1 CRYAB COX7A1 PLAGL1 HSPA9 KLK6 SERPINB3 ABCA8 ALCAM KLK10 CSF2RB TMEM47 GSDMD KIAA0930 AOX1 PCSK5
MS4A4A MCOLN1 MME MAOB TPD52 SELENOP COL14A1 ADAMTS5 ACKR3 TNFSF10 AKAP12 FABP7 STOM SNCA IFI27 AKR1C3 GLUD2 LAMA4 ACADVL DHCR24 HELLS IGF1 WNT5A OGT CLIC5
PELI1 YWHAE FMO1 MAF INSR GPM6A GIMAP4 BHLHE41 BIN1 CPA3 SLC43A3 SERPINB4 RPS6KA2 ENPP2 AQP9 MYBPC1 TCN1 SELENBP1 PBX3 SERPINB5 C1R FCGBP F13A1 KRT23 STON1
SERPINB9 CASP1 PTPRZ1 CALD1 PLSCR4 RNASE1 IDE CANX DACH1 SOX9 MTUS1 PLP1 ITSN1 SLC16A1 ANK2 SDC1 NID1 CA2 KRT2 DUSP5 ZDHHC6 PTX3

Gene set: RNF212
